Genes Down-Regulated In Ciliated Ependymal Cells Of HD Patients Vs Control PMID32681824
Mus musculus, Enrichr library HDSigDB Mouse 2021

Study: PMID:32681824
Set type: gene signatures collected for Huntington's disease research
Resource: https://www.hdinhd.org/

Genes (1227):
Aasdh, Aasdhppt, Abat, Abca5, Abcc9, Abi1, Abi3bp, Acat1, Ackr3, Acss3, Actb, Actg1, Acyp1, Adamts9, Adcy2, Add3, Adgb, Adgrv1, Adk, Agbl1, Agbl3, Agbl4, Agl, Agpat5, Agt,
Ahi1, Ak9, Akap11, Akap6, Akap9, Alg13, Alpk1, Amotl1, Amz2, Angpt1, Ank2, Ankar, Ankdd1b, Ankfn1, Ankmy1, Ankrd26, Ankrd28, Ankrd29, Ankrd31, Ankrd37, Ankrd42, Ankrd44, Anks1b, Ano3, Antxr1,
Anxa1, Apc, Aph1b, Apip, Aplp1, Apoe, Apoo, Aqp4, Arb2a, Arfgef1, Arhgap10, Arhgap18, Arhgap32, Arid2, Arih1, Arl13b, Arl15, Arl4c, Arl6, Armc2, Armc3, Armcx4, Arpp19, Arpp21, Asb14,
Ascc3, Atad1, Atad2b, Atf7ip2, Atg10, Atg2b, Atl2, Atp10a, Atp11b, Atp1b1, Atp2b1, Atp6v1d, Atp8b1, Atpaf2, Atr, Atxn7l3b, Axdnd1, Azin1, B2m, B3glct, B3gnt5, Bambi, Basp1, Bbox1, Bbs4,
Bbs7, Bbs9, Bcas3, Bcl2l14, Bclaf1, Bco2, Bex3, Bhlhe41, Bicc1, Bicd1, Birc2, Birc6, Bmp2k, Bmpr1b, Braf, Btbd8, Btg2, Btrc, C1galt1, C2cd5, C5ar1, Cabcoco1, Cachd1, Cacnb2, Cadm1,
Calm1, Calr, Camkv, Caps2, Casd1, Cat, Catsperd, Cbr1, Cc2d2a, Ccdc138, Ccdc14, Ccdc146, Ccdc148, Ccdc170, Ccdc171, Ccdc175, Ccdc181, Ccdc186, Ccdc191, Ccdc24, Ccdc30, Ccdc60, Ccdc78, Ccdc81, Ccdc82,
Ccdc91, Ccnc, Ccnl1, Ccser1, Cd2ap, Cd36, Cd46, Cd47, Cd81, Cd9, Cdadc1, Cdc37l1, Cdh12, Cdh2, Cdhr3, Cdk17, Cdkal1, Cdkl2, Cds1, Cebpa, Cebpd, Cemip, Cep126, Cep128, Cep162,
Cep290, Cep44, Cep83, Cep97, Cetn2, Cfap157, Cfap20, Cfap221, Cfap299, Cfap43, Cfap44, Cfap47, Cfap54, Cfap57, Cfap58, Cfap61, Cfap69, Cfap70, Cfap73, Cfap97d2, Chchd10, Chchd2, Chd9, Chl1, Chm,
Chml, Chn1, Chst9, Cirbp, Cirsr, Cisd1, Ckb, Clasp2, Clhc1, Clstn2, Cltc, Clu, Clvs1, Clybl, Cmss1, Cnot1, Cnot2, Cntln, Cntn3, Cntnap3, Cntrl, Col4a5, Col4a6, Col5a1, Col5a2,
Col8a1, Cops5, Cox20, Cox4i1, Cox7b, Coxfa4, Cp, Cpe, Cpeb2, Cplane1, Cpsf6, Cpvl, Crb1, Crlf3, Crocc, Cry2, Csgalnact1, Csmd3, Csnk1a1, Cspp1, Csrp2, Cst3, Cstb, Ctnna2, Ctnnb1,
Ctns, Cwc27, Cyp7b1, Cystm1, Daam1, Dalrd3, Daw1, Dcbld2, Dclk1, Dclk2, Dctn4, Ddah1, Ddb1, Ddr1, Ddx17, Ddx3x, Ddx3y, Ddx5, Decr1, Dennd1b, Dennd4a, Denr, Dgki, Dhx29, Dhx36,
Diaph3, Dlgap1, Dlgap2, Dmd, Dmxl1, Dmxl2, Dnaaf4, Dnah11, Dnah12, Dnah14, Dnah3, Dnah5, Dnah6, Dnai2, Dnajb14, Dnajc10, Dnajc15, Dnajc27, Dnal1, Dnali1, Dner, Dnm1l, Dnm3, Doc2a, Dph6,
Dpp10, Dpp6, Dpy19l1, Dpy19l2, Dpysl3, Drc1, Drc7, Dse, Dthd1, Dtna, Dusp1, Dusp10, Dync2h1, Dync2li1, Dynll1, Dynlrb2, Dynlt5, Dyrk3, Dzank1, Dzip3, Ebna1bp2, Ecm2, Ect2l, Eef1a1, Efcab10,
Efcab14, Efcab6, Efcab7, Efemp1, Efhb, Efhc1, Efhc2, Eif1, Eif1ax, Eif4a2, Eif4g3, Eif5, Ell2, Elmod1, Elmod2, Eln, Elp4, Eml5, Eml6, Enkur, Eno1b, Eno4, Enpep, Epc1, Epm2aip1,
Eps8, Erap1, Erbb4, Ercc8, Eri2, Erich3, Esd, Esf1, Esrrg, Esyt2, Etfdh, Etnk1, Evi5, Exoc1, Exoc4, Exoc5, Exoc7, Ext1, Extl2, Eya1, Eya4, Ezr, Fam111a, Fam124a, Fam13a,
Fam171b, Fam174a, Fam184a, Fam227b, Fam229b, Far1, Fat1, Fat3, Fbln5, Fbn1, Fbxl13, Fbxl2, Fbxl4, Fbxl7, Fbxo15, Fbxo16, Fbxo3, Fbxo33, Fgf14, Fggy, Fhl1, Fhod3, Filip1, Filip1l, Fkbp5,
Flnb, Flrt2, Foxo1, Foxp2, Frmpd4, Frrs1l, Fry, Fsd1l, Fsip1, Fstl1, Fstl5, Fth1, Fus, Fut9, Fzd3, Gabarapl1, Gabrb1, Gabrg1, Gabrg3, Galnt3, Gapdhrt2, Gas2, Gcc2, Gcfc2, Gda,
Gem, Gemin8, Gja1, Glcci1, Glud1, Gmpr, Golga2, Gpatch2, Gpatch2l, Gpatch8, Gpbp1, Gpc6, Gpcpd1, Gphn, Gpld1, Gpm6a, Gpm6b, Gpr39, Gramd1c, Gria1, Grik4, Grm5, Gsap, Gtf2e2, Gykl1,
Hacd3, Hbp1, Hcn1, Hecw2, Herc1, Herpud1, Hes1, Hes6, Hhat, Hipk1, Hipk3, Hk1, Hkdc1, Hltf, Hmgb1, Hmgn1, Hmgn2, Hmgn3, Hmgxb3, Hnf4g, Hnrnpa2b1, Hnrnpa3, Hnrnpc, Hnrnpdl, Hnrnpk,
Hsd17b12, Hsp90b1, Hspa2, Hspa5, Hspa9, Hspd1, Hsph1, Htr2c, Hvcn1, Hydin, Ica1l, Id2, Id3, Id4, Idnk, Ids, Ifngr2, Ift20, Ift27, Ift38, Ift46, Ift56, Ift57, Ift74, Ift88,
Igsf10, Igsf11, Ikzf2, Il3ra, Il7, Immp1l, Immp2l, Ints6l, Intu, Iqcb1, Iqcg, Iqch, Iqgap2, Iqub, Irf2bp2, Itfg1, Itga11, Itga2, Itm2b, Itm2c, Itpr1, Jakmip2, Jam3, Jhy, Jkamp,
Jmjd1c, Jmy, Junb, Kcnb1, Kcne1, Kcnip4, Kcnj16, Kcnj3, Kcnmb4, Kcnn2, Kctd16, Kctd8, Kdm5b, Kif24, Kif27, Kif3a, Kif6, Kifap3, Klhl21, Klhl28, Klhl32, Kmt5b, Ksr1, Lama2, Laptm4a,
Lca5, Lca5l, Lclat1, Ldah, Ldlrad4, Letmd1, Lifr, Lingo2, Lmbrd1, Lmln, Lmntd1, Lmo2, Lmo3, Lonrf1, Lpgat1, Lrba, Lrguk, Lrig3, Lrmda, Lrp1b, Lrp2bp, Lrp6, Lrrc28, Lrrc34, Lrrc3b,
Lrrc49, Lrrc63, Lrrc74b, Lrrc9, Lrriq1, Lsamp, Ltbp1, Ltn1, Macrod2, Magi1, Magi2, Mak, Malrd1, Mamdc2, Maml3, Map2, Map3k19, Map3k20, Map9, Mapk10, Mapk4, Mapk8, Mast4, Mbd5, Mbnl2,
Mcc, Mdfic, Mdh1, Mdh1b, Mdm2, Me3, Med14, Mef2c, Megf9, Meis2, Mettl15, Mettl25, Mettl3, Mff, Mgat5, Mgst1, Micu3, Mkln1, Mlc1, Mlf1, Mlip, Mms22l, Mnat1, Mns1, Mon2,
Morf4l2, Morn2, Mpdz, Mrfap1, Mrps16, Mrps27, Mrrf, Msh3, Msrb3, Mt3, Mtf2, Mtmr1, Mtrex, Musk, Mxi1, Myb, Mycbp2, Mycbpap, Myef2l, Myl6, Mylk, Mylk3, Myo16, Myo1e, Myo3a,
Myo9a, Myrip, Mzf1, Naa38, Naaladl2, Nalcn, Nampt, Nav3, Nbea, Nbeal1, Nbn, Ncald, Ncam2, Nckap5, Ndufs4, Nedd9, Negr1, Nek1, Nek10, Nek11, Nek5, Nek7, Nfe2l2, Nfia, Nin,
Nipbl, Nipsnap2, Nktr, Nmd3, Nme3, Nme5, Nme7, Nmnat2, Nmnat3, Nnat, Npas3, Nphp1, Npl, Nptn, Nr4a2, Nr4a3, Nrbp2, Nrg1, Nrg3, Nrg4, Nrxn1, Nsd3, Nsf, Nsun7, Nt5c2,
Ntrk2, Nubpl, Nudt9, Nup54, Ociad1, Odad2, Odf2l, Ofd1, Oga, Ogfrl1, Ola1, Orc3, Ormdl1, Osbpl6, Osbpl9, Osgin2, P2ry14, P3h2, P4htm, Pacrg, Pacrgl, Pak5, Palmd, Pamr1, Pard3b,
Parg, Parva, Pax6, Pbp2, Pbrm1, Pclo, Pcm1, Pcnx2, Pcnx4, Pcp4, Pcsk1n, Pdcd4, Pdcd6ip, Pde10a, Pde5a, Pde7a, Pdia3, Pdk4, Pdlim3, Pdlim5, Pdxdc1, Peli2, Penk, Per1, Phactr1,
Phc1, Phex, Phf14, Phip, Phyhipl, Pias1, Pias2, Pibf1, Pign, Pih1d2, Pik3c2a, Pik3c3, Pitpnc1, Pja2, Pkia, Pkig, Pkm, Pkn2, Pla2r1, Plce1, Plekha5, Plekhb2, Plekhg1, Plpp1, Plxnc1,
Pms1, Pnma2, Pogz, Pole2, Poli, Pon2, Ppargc1a, Ppfia2, Pphln1, Ppil6, Ppip5k2, Ppm1e, Ppm1k, Ppp1cb, Ppp1r12a, Ppp1r12b, Ppp1r42, Ppp1r9a, Ppp2r2b, Ppp2r2c, Ppp3ca, Ppp4r3b, Prdm5, Prdx1, Prex2,
Prickle2, Prim2, Primpol, Prkg1, Prnp, Procr, Pros1, Psap, Psma3, Ptp4a1, Ptpdc1, Ptpn3, Ptpn5, Ptprc, Ptprk, Ptprm, Ptprq, Ptprz1, Ptrh1, Pum2, Qtrt2, Rab11a, Rab4a, Rad23b, Ralgapa1,
Ralgapa2, Ralyl, Rapgef2, Raph1, Rarb, Rasa1, Rasal2, Raver2, Rb1cc1, Rbfox1, Rbfox2, Rbks, Rbm26, Rbm39, Rbm4b, Rbmx, Rbmxl1, Rc3h1, Rcn2, Rerg, Rev3l, Rfx3, Rgl1, Rgs22, Rgs6,
Rgs7, Rhob, Ric3, Ric8b, Rictor, Rimklb, Rint1, Ripk2, Ripor2, Rnf111, Rnf19a, Rngtt, Rnls, Rnmt, Rnpc3, Robo2, Rock2, Ror1, Rpa3, Rpgrip1l, Rpl10-ps3, Rpl13, Rpl15, Rpl18, Rpl27a,
Rpl29, Rpl30, Rpl35a, Rpl5, Rplp1rt, Rpp38, Rps15, Rps19, Rps23, Rps27, Rps27a, Rps4x, Rps6, Rps6ka5, Rpsa, Rsph1, Rsrc1, Rsrp1, Rtn1, Rtn4, Ryr2, Ryr3, S100a10, S100b, Saraf,
Sat1, Sat2, Saxo2, Sbf2, Scin, Sclt1, Scmh1, Scn1a, Scn3a, Scn9a, Scp2, Scpep1, Scube3, Scyl2, Sdcbp, Sdk1, Sec24b, Sec62, Selenof, Selenot, Sema3a, Sema3d, Senp6, Senp7, Serpini2,
Setd2, Setd4, Setx, Sf1, Sf3b1, Sfpq, Sfxn1, Sgce, Sgip1, Sgms2, Sh3d19, Sh3glb1, Sh3rf1, Sh3yl1, Shisa6, Sik2, Sik3, Sil1, Skil, Slc14a1, Slc15a2, Slc16a1, Slc16a9, Slc18b1, Slc19a2,
Slc1a1, Slc1a3, Slc22a15, Slc25a12, Slc25a3, Slc25a36, Slc25a37, Slc35f3, Slc36a4, Slc38a6, Slc39a10, Slc39a12, Slc44a5, Slc47a1, Slc4a4, Slc6a11, Slc75a1, Slf1, Slit2, Slit3, Slx4ip, Smarca5, Smchd1, Smim8, Snca,
Sncaip, Sntb1, Sntg2, Snx14, Snx2, Snx31, Sobp, Sod1, Son, Sorbs2, Sox2, Sox5, Sox6, Sox9, Sp3, Spa17, Spag1, Spag17, Spag6l, Spag8, Sparc, Sparcl1, Spata17, Spata6, Spata7,
Spats2l, Spef1, Spef2, Spice1, Spin1, Spred1, Sptan1, Sqle, Srek1ip1, Sri, Srp14, Srsf10, Srsf3, Srsf5, Srsf7, Ssbp2, Sspn, St6galnac3, Stard3nl, Stim1, Stim2, Stk24, Stk3, Stk32a, Stk33,
Stk35, Stk38l, Ston2, Stpg1, Stpg2, Strap, Strbp, Strip2, Stxbp1, Stxbp4, Stxbp5, Stxbp5l, Suclg1, Suclg2, Suco, Sugct, Sulf1, Sumf1, Sumo1, Svep1, Svopl, Syap1, Syne1, Synpo2, Syt10,
Syt16, Taf1d, Tanc2, Tarbp1, Tasp1, Tax1bp1, Tbc1d19, Tbc1d22b, Tbc1d32, Tbca, Tbck, Tbl1x, Tc2n, Tcf4, Tctn2, Tdrd3, Tekt1, Tenm4, Terf1, Tex15, Tex9, Tfcp2, Tfg, Tfrc, Tgif1,
Thada, Thbs3, Thrb, Tiparp, Tle1, Tle3, Tln2, Tm7sf3, Tm9sf2, Tmbim6, Tmc4, Tmco1, Tmem108, Tmem117, Tmem123, Tmem231, Tmem232, Tmem47, Tmem50b, Tmem67, Tmf1, Tmsb10, Tmsb4x, Tnfrsf10b, Tnik,
Tnks, Tnpo1, Tnrc6c, Tob1, Togaram1, Togaram2, Top2b, Tpm4, Tpp2, Tppp3, Tra2a, Tra2b, Trappc11, Trdmt1, Trdn, Tril, Trim12a, Trim2, Trim37, Trim6, Trim66, Trmt9b, Trpc1, Trpc6, Trps1,
Tsc22d2, Tsga10, Tsnaxip1, Tspan3, Tspan5, Ttc12, Ttc14, Ttc17, Ttc21b, Ttc23l, Ttc29, Ttc6, Ttc8, Ttll7, Tuba1a, Tuba1b, Tubb2a, Tubb2b, Tubb4b, Tufm, Tulp4, Tusc3, Tut4, Txnip, Txnrd1,
Tyw1, U2surp, Uba1, Ubb, Ubc, Ube3a, Ubl3, Uchl1, Uevld, Uggt2, Ugp2, Ulk2, Ulk4, Unc119b, Unc80, Upp2, Uqcrb, Uqcrc2, Usp15, Usp16, Usp2, Usp49, Utrn, Vcan, Vcl,
Vdac3, Vegfc, Vezf1, Vezt, Vim, Vps13b, Vps13c, Vwa3a, Vwa3b, Vwa8, Vwce, Wars2, Washc3, Washc4, Wdfy3, Wdpcp, Wdr11, Wdr17, Wdr19, Wdr35, Wdr41, Wdr49, Wdr93, Wls, Wrn,
Wsb1, Wwtr1, Xrcc5, Ybx3, Ypel5, Ythdc1, Ywhaz, Zbbx, Zbtb20, Zbtb41, Zc2hc1a, Zcchc7, Zdhhc17, Zdhhc2, Zdhhc21, Zeb1, Zfand5, Zfand6, Zfhx4, Zfp36l1, Zfyve16, Zmat1, Zmym4, Zranb2, Zranb3,
Zscan5b, Zswim6
